Set: CPC014 PC3 6H-hy-10459-10.0
Species: Homo sapiens
Database: Enrichr library LINCS L1000 Chem Pert
Set type: genes differentially expressed after treatment with a drug or compound
Resource: https://clue.io/

Up-regulated or higher (81):
ACVR1B ADARB1 ADCK2 ADCY9 AKAP13 ANGEL2 APBA3 APOOL ARHGAP19 ASS1 ATP6V0A1 BAX BDH2 CALHM2 CBLB CDH6 CDK10 CDKL3 CLOCK COX7C CPA2 CST6 CYP2E1 DHX38 DICER1
EID1 ETF1 FAM120A GPRASP3 IDH2 IDH3G IER3IP1 IGFALS IL1R1 IQCC ITGA4 ITGB4 JUN KCNA3 KIF22 KIFC3 KIR2DS3 LMF2 LUM MECP2 MLN MOCS2 MSX1 NABP2 NOX4
NPL NR4A2 NR4A3 NRF1 NRXN2 NSUN6 NTRK2 PDCL PEG3 PHC1 PLXNB2 PNLIPRP2 PPP1R7 PRAMEF11 PRDM4 PROM1 PSG3 PTMA RIPOR1 SYNRG TAF1D TBC1D1 TEX10 TGFB2 TGM2
TM4SF1 XK ZKSCAN4 ZNF512B ZNF787 ZNHIT3

Down-regulated or lower (255):
ABCA5, ABCA6, ABCD2, ABCF1, ABHD2, ACTB, ACTN2, ADAM10, ADAM11, ADCK2, ADCY10, AGRP, AHSP, AIDA, AIP, AKAP13, AKT3, ALX3, AMACR, ANGPTL2, ANKRA2, ANO2, ANXA4, ANXA5, ANXA6,
AP3S2, APEH, APOM, AQP1, AQP4, ARG2, ARHGAP25, ARID3B, ARIH2, ARL4D, ARSB, ARSD, ASAH1, ASB1, ASIC2, ASMTL-AS1, ASPHD1, ATAD3A, ATP6AP2, ATRX, ATXN7L1, AUH, AUP1, AURKA, B3GALNT1,
BAIAP2, BATF, BBS9, BCAN, BHLHE40, BIN3-IT1, BLTP2, BMP7, BNIP3L, BSPRY, BTG3, C3, CA4, CADM4, CALCA, CALM1, CALM3, CALU, CAMK1G, CASP3, CASP6, CAT, CBR3, CCHCR1, CCL5,
CCN2, CCND3, CCNL1, CCNT2, CCR2, CCR9, CCT6B, CCT8, CD163, CD180, CD63, CD84, CDH1, CEP135, CHI3L1, CHIC2, CLASRP, CLDN11, CLPTM1, COL11A2, COL9A1, COL9A2, COLGALT1, COPS7A, CORO2A,
CPD, CPSF1, CREBBP, CSH1, CTF1, CTRL, CUL9, CYLD, CYP27B1, DAP, DCTD, DDR1, DDT, DDX23, DDX3X, DEGS1, DEPDC1, DEPDC5, DEPP1, DICER1, DMAC2L, DNAJA3, DNAL4, DNALI1, DNM1,
DNMBP, DOC2B, DOK5, DPYSL3, DPYSL4, DSG2, EDNRB, EED, EGFR, EIF4E2, ELAC1, ELF5, EXTL3, FAM13A, FAM149A, FAM162A, FBXL6, FBXO38, FDFT1, FERMT2, FFAR3, FGFR2, FKBP4, FKBP8, FLAD1,
FLJ42627, FLNB, FLOT1, FOXC2, FOXG1, FTCD, FUCA1, FUT7, G0S2, G3BP1, GAL, GALNS, GALNT7, GCFC2, GJB1, GK, GNA12, GNAS, GNAZ, GNPDA1, GOSR2, GPC4, GPR37, GRAMD1C, GUCA1A,
HAND2, HBS1L, HCFC2, HCG4B, HDAC6, HDGFL3, HEMK1, HIKESHI, HLTF, HNF4G, HNRNPH2, HROB, HSP90B1, HSPH1, IGFBP1, IGHM, IVNS1ABP, JMJD6, JPT2, KHDC4, KIF14, KLHL21, KXD1, LHX1, LIPA,
LMCD1, LSM14A, LYRM1, MAP2K5, MAPKAPK2, MELK, MROH7, MTERF3, NNT, NOSIP, NREP, NUS1P3, OXA1L, P4HTM, PARP1, PAXBP1, PCM1, PHGDH, PLSCR3, PPIL2, PSMA7, PSMD2, PSPH, PTK2B, PTPN6,
PTPRK, RAB3GAP1, RAC2, RECK, RFC2, RHOV, RPN1, RXYLT1, SFN, SH3BP5, SKIC2, SLC19A4P, SLC25A14, SLC35A1, SMIM2, SMNDC1, SORBS3, SPAG7, SPR, SQOR, STAT3, STAT5B, STK38, TGFB3, TMCO1,
TRMT5, USP14, WASHC5, YJU2, ZNF586
